# CRCGN016_MCF10A.WT.HP_24H:J13

Organism: Homo sapiens
Source: Harmonizome dataset Carcinogenome Chemical Perturbation Carcinogenicity Signatures
Set type: small molecule perturbation
Association: gene-small molecule perturbation associations by differential expression of gene following small molecule perturbation
Measurement: gene expression by L1000 assay

furan 94.81 um perturbation at 24 h in MCF10A.WT.HP (Carcinogenome)

Increased expression (11):
TCFL5 RELB EAPP ACAA1 AMDHD2 THAP12 ALG8 SLC37A4 CLNS1A TBX2 COMP

Decreased expression (11):
GDF15 ITFG1 DNM1L SCYL3 DSG2 S100A8 NSDHL YARS2 FASN TIMP1 SGK1
